Gene list: Gimap4 OE mouse GSE46600 sample 251
Species: Mus musculus
Database: Enrichr library Gene Perturbations from GEO
Study: GSE46600
Set type: genes differentially expressed after knockdown, knockout, mutation or overexpression of the named gene
Resource: http://www.ncbi.nlm.nih.gov/geo/

Up-regulated or higher (166):
2700079J08Rik Actb Actg1 Actr2 Actr3 AI467606 Arhgdib Atp1b3 AW112010 B2m BC094435 Cbfb Ccnd2 Cd2 Cd3d Cd3g Cd52 Cd53 Cdk5rap1 Cnn2 Coro1a Ctss Cxcr3 Cxcr4 Cyba
Cytip Eef1a1 Ets1 Fau Fxyd5 Gimap3 Gimap4 Gimap8 Gm10268 Gm10335 Gm2897 Gm5805 Gm8225 Gmfg H2-K1 H2-L H2-Q7 H2-T23 Ifi209 Ifi27l2a Ifit1bl1 Igh-VJ558 Igkv6-23 Igkv8-30 Iglc2
Iglc3 Iglv1 Igtp Il7r Itgal Itgb2 Itm2a Itm2b Jchain Lat Lgals1 Limd2 LOC100044627 LOC100048552 LOC100505062 LOC381765 LOC433053 LOC630855 LOC665506 Ltb Ly6a Ly6c1 Macroh2a1 Mpo Ms4a4b
Ms4a6b Msn Nsg2 Pdcd4 Pde3b Pfn1 Plac8 Ppia Psmb9 Ptprc Rack1 Rap1b Rpl10 Rpl12 Rpl13 Rpl17-ps10 Rpl17-ps9 Rpl18a Rpl19 Rpl23 Rpl23a Rpl24 Rpl26 Rpl3 Rpl31-ps12
Rpl31-ps17 Rpl32 Rpl34 Rpl35a Rpl37a Rpl37rt Rpl38 Rpl39 Rpl4 Rpl5 Rpl6 Rpl7 Rpl7a Rpl8 Rpl9 Rplp0 Rplp1 Rplp2 Rps10 Rps14 Rps15 Rps16-ps2 Rps19 Rps2 Rps21
Rps23 Rps24 Rps25 Rps26 Rps27a Rps27rt Rps28 Rps29 Rps4x Rps5 Rps6-ps4 Rps7 Rps8 Rps9 S100a4 Saraf Selenop Septin9 Sh3bgrl3 Shisa5 Slc28a2 Slfn2 Srgn Stat1 Stk17b
Tapbp Tcf7 Tcra Tcrb-J Tmem50a Tmsb10 Tmsb4x Lcp1 Tpm4 Tpt1 Trav9d-3 Trim30a Trp53inp1 Ubb-ps Uba52 Wipf1

Down-regulated or lower (434):
1110038B12Rik, 5830453J16Rik, Abcb4, Abcg2, Acsl5, Actl6a, Ahcy, Ahsp, Alad, Amd1, Anapc5, Ankrd13a, Anp32a, Anp32b, Anp32e, Apeh, Apex1, Aqp1, Asns, Atp5f1a, Atp5f1b, Atp5f1c, Atp5f1d, Atp5me, Atp5mf,
Atp5mk, Atp5pb, Atp5pd, Atp5pf, Atp5po, Atp6v0c, AY036118, Banf1, Bccip, Birc5, Blvrb, Bsg, Btf3, C1qbp, C1qtnf12, Ca1, Ca2, Cacybp, Calr, Carnmt1, Ccna2, Ccnb1, Ccnb1ip1, Ccnb2, Cct2,
Cct3, Cct4, Cct5, Cct6a, Cct7, Cct8, Cd24a, Cdc123, Cdc20, Cdc6, Cdca8, Cdk1, Cdk2ap1, Cdk4, Cdt1, Cetn3, Chchd1, Chchd10, Chtf8, Ciao2a, Cks1b, Cks2, Cldn13, Clta, Cox17,
Cox4i1, Cox5a, Cox5b, Cox6b1, Cox6c, Cox7a2, Cpox, Creg1, Cs, Cse1l, Ctbp1, Ctse, Cyc1, Dazap1, Dck, Dctn6, Ddx1, Ddx39a, Ddx39b, Ddx3x, Dek, Dhx15, Dnajc8, Dpy30, Dtymk,
Dusp1, Dut, Dynll1, Dynlt1a, Eef1e1, Eef1g, Eif1, Eif2s1, Eif2s2, Eif3a, Eif3b, Eif3c, Eif3d, Eif3g, Eif3i, Eif3j1, Eif3k, Eif4a1, Eif4h, Eif5a, Eno1b, Erh, Ermap, Ezh2, Fam117a,
Fbl, Fcf1, Fech, Fen1, Fh1, Fos, Fth1, Ftl1, Ftl2-ps, Gapdh, Gar1, Gas5, Gata1, Glrx5, Cycs, Gm11847, Gm13363, Gm16374, Gm17748, GM19420, Gm19579, GM20253, Gm2710, Gm3150, GM3601,
Gm4076, Gm5643, Gm6402, GM6453, Gm6788, Gm8203, Gm9790, Gmnn, Gnl3, Gpx1, Gpx4, Gstm5, Gstp1, Gtf2a2, Gypa, H2ax, H2az1, Hacd1, Hars1, Hax1, Hba-a2, Hbb-b1, Hdgf, Hebp1, Hemgn,
Hint1, Hk1, Hmbs, Hmgb1, Hmgb2, Hmgb3, Hmgn1, Hmgn2-ps1, Hmgn5, Hnrnpa0, Hnrnpa1, Hnrnpa2b1, Hnrnpa3, Hnrnpab, Hnrnpdl, Hnrnpf, Hnrnph2, Hnrnpk, Hnrnpr, Hpf1, Hprt1, Hsp90aa1, Hsp90ab1, Hspa5, Hspd1,
Hspe1, Hsph1, Impdh2, Jun, Klf1, Kpna2, Lgals9, Lig1, Llph, Lmo2, LOC100047604, LOC100503721, LOC100504949, Lrwd1, Lsm4, Lsm5, Ly6e, Lyar, Mad2l1, Magoh, Mars1, Mcm2, Mcm3, Mcm4, Mcm5,
Mcm6, Mcm7, Mdh2, Metap2, Mki67, Mns1, Mogs, Morf4l2, Mrpl12, Mrpl16, Mrpl18, Mrpl22, Mrpl30, Mrpl32, Mrto4, Mt1, Mt2, Mthfd1, Mtm1, Mybbp1a, Nap1l1, Nars1, Ncapg2, Ndufa1, Ndufa12,
Ndufa5, Ndufa9, Ndufb4c, Ndufb5, Ndufb6, Ndufb9, Ndufc2, Ndufs7, Ndufv1, Ndufv2, Nedd8, Nhp2, Nme1, Nop56, Npm1, Nsun2, Nucleolin, Nudc, Nutf2, Oat, Oaz1, Oaz1-ps, Odc1, Orc5, Pa2g4,
Pabpc4, Pabpn1, Pacsin2, Paics, Park7, Pbdc1, Pcbp1, Pcna, Pdap1, Pdcd5, Pebp1, Phb2, Phf10, Phf5a, Pigq, Pno1, Rpa2, Polr2l, Ppib, Ppid, Ppm1g, Ppp1ca, Ppp1cc, Ppp1r15a, Ppp2r1a,
Prdx1, Prdx2, Prim1, Prmt1, Prpf19, Prpf8, Psma2, Psma3, Psma5, Psma6, Psma7, Psmb3, Psmb4, Psmb6, Psmb7, Psmc2, Psmc3, Psmc4, Psmd12, Psmd14, Psmd6, Rabggtb, Rad21, Ran, Ranbp1,
Rbbp7, Rbm39, Rbmxl1, Rexo2, Rfc4, Rhag, Rhd, Rnps1, Romo1, Rpa1, Rpl27, Rpl36, Rpl36al, Rpn1, Rps27l, Rrm2, Rrs1, Rsl1d1, Ruvbl2, Sap18b, Sarnp, Scand1, Serf2, Set, Sf3b6,
Sfxn1, Slbp, Slc25a5, Slc38a5, Slc4a1, Slfnlnc, Slirp, Snhg1, Snhg8, Snord47, Snrnp40, Snrpa1, Snrpb, Snrpd1, Snrpd2, Snrpe, Snrpf, Snrpg, Snu13, Snx17, Snx3, Snx5, Srm, Srsf1, Srsf2,
Srsf3, Srsf6, Srsf7, Ssna1, Ssrp1, Stard10, Stip1, Stmn1, Sumo2, Svbp, Swi5, Syce2, Taf9, Taf9-ps, Tal1, Taldo1, Tceal9, Tcp1, Tfdp1, Tfrc, Timm13, Timm17a, Timm23, Tipin, Tk1,
Tkt, Tma7, Tmem87a, Tnfaip3, Tomm20, Tomm40, Tomm5, Tomm6, Top2a, Tpi1, Trim28, Tuba1b, Tubb5, Txn1, U2af1, Uba2, Ubac1, Ubc, Ube2c, Uqcr11, Uqcrb, Uqcrc1, Uqcrc2, Uqcrfs1, Urod,
Vbp1, Vdac1, Vdac2, Vdac3, Xpnpep1, Ybx3, Ywhae, Ywhaq, Ywhaz
